Organism: Homo sapiens
Source: CM4AI KOLF21J CRISPRi Gene Perturbation Atlas, Harmonizome

Up-regulated genes (272):
ABCA10, ABCB1, ABI1, ADAM12, ADAMTSL2, ADCY10, AHNAK2, ALDOB, ALX3, ANKH, ANKRD63, APAF1, AQP12B, AQP7, ARSH, ATP10B, ATP6AP2, AZGP1, BCL2A1, BEND7, BHLHA9, BMP8A, BNC1, C10orf53, C11orf16,
C16orf54, C1orf122, C1QL4, C2CD2L, C4orf50, C6orf58, CA10, CABP7, CAPN14, CCL5, CCNA1, CD38, CD52, CD70, CDHR5, CELA2A, CEP55, CFHR3, CHL1, CHORDC1, CHRFAM7A, CHST3, CLDN4, CLEC12A, CNOT6,
CNTFR, CREB3, CRYBB3, CST7, CTC1, CTSS, DDX5, DEFB108B, DEPP1, DIPK2A, DLK2, DMRT1, DMTN, DTX1, DUT, DYNLRB2, DYNLT4, EDAR, EFCAB12, EIF2A, ELF4, EMP2, EPHA4, EPS15L1, EQTN,
ESPNL, EYA4, F7, FABP12, FAIM2, FAM25C, FBXO39, FCGBP, FGD3, FLACC1, FMO2, FRK, GALNT5, GCOM1, GDF10, GHRHR, GIP, GJD2, GLB1L, GLIPR1L2, GMFG, GML, GNAT3, GPAT2, GRIN2C,
GSTA1, GSTT2B, GUCA1C, GYPB, HDAC1, HDAC6, HEATR9, HLA-DOB, HOGA1, HTR1B, HYAL2, IDI2, IL36R, INSL6, IRF8, ISM2, ITIH2, KCNE4, KCNJ8, KCNK3, KCNK9, KCNT2, KLF4, KMT2B, KNL1,
KRABD5, KRT15, KRTAP13-4, LCP1, LHFPL7, LHX9, LOC128125822, LRRC61, LRRC72, LRRC74A, LRRC8E, LSMEM1, LYVE1, MADD, MAGEB16, MAP3K15, MAP3K20, MAPK11, MARVELD3, MGAT4A, MLIP, MORC1, MSX2, MYLK2, NAP1L3,
NCMAP, NGEF, NIPA1, NOSTRIN, NOTCH2NLB, NPAS4, NPIPA2, NR2F1, NRN1, NTN5, NXPE1, OAZ3, OC90, OPA3, OR10A2, OR1F1, OR2A14, OR2A7, OR9Q1, OSBPL11, OSR1, OTUB1, PABPC1L2B, PCARE, PCDHB10,
PCDHGA2, PCDHGA4, PDC, PDIA2, PHKA1, PI4KA, PITX3, PNLIPRP2, PNMA2, PNPLA1, POLR3K, PSPN, PTCRA, PTGER2, RCHY1, REXO4, RHOBTB2, RHOH, RNF148, RPSA, RSPH4A, RSPO3, RTP3, S100P, SACK1A,
SAMD15, SCN2B, SEC14L3, SEC61A1, SELPLG, SH2D3C, SH2D6, SH3TC1, SIK1, SLC1A2, SLC20A1, SLC22A11, SLC26A3, SLC26A7, SLC45A4, SLC52A2, SLX1A, SMPDL3A, SNCAIP, SNU13, SNX12, SOST, SPEGNB, SPEM1, SPIRE1,
SPNS2, SRD5A2, SRMS, STAC3, STEAP1, SULT1B1, SYT2, TAFA3, TAS1R1, TBCB, TEX13C, TLDC2, TM4SF1, TM4SF20, TMEM215, TMEM225B, TMEM278, TMPPE, TMPRSS13, TMX1, TNR, TNS4, TPPP3, TRIM23, TRIM47,
TRIM55, TRIP12, TRMT10A, TSPAN1, TSPAN33, TTLL13, UBA7, UNC13C, UPP2, VEZF1, VN1R2, VNN2, WDFY4, WFDC9, WNT11, ZC2HC1B, ZMYND10, ZNF3, ZNF358, ZNF620, ZNF830, ZPLD1

Silenced gene: SLC7A10
